Organism: Homo sapiens
Source: Enrichr library LINCS L1000 Chem Pert Consensus Sigs
Set type: genes differentially expressed after treatment with a drug or compound
Resource: https://maayanlab.cloud/sigcom-lincs/#/Download

Up-regulated or higher (244):
ABCC5, ABHD2, ABHD3, ACAT2, ADH5, ADM, ADORA2B, ADORA3, AGTR1, AHNAK, AKR1B10, AKR1C1, AKR1C2, ALDH1A1, ALDH1A2, ALDH1A3, ALDH3A1, ALDH3A2, ANPEP, ANXA1, ANXA10, ARG2, ASRGL1, ATP10B, ATP2B1,
ATP8B1, AXIN1, B9D1, BASP1, BCAS1, BCR, BPHL, BTK, C1R, C2CD2, CA8, CCDC86, CCL13, CCL18, CCR1, CD1A, CD1B, CD1C, CD1E, CD209, CDC25B, CDS1, CEACAM5, CFI, CHL1,
CHRNA3, CILP, CIT, CNDP2, COL3A1, COLEC12, COPS7A, CPQ, CPT1A, CSF2RB, CXCL1, CXCL8, CYP1A1, CYP1B1, CYP51A1, DAB2, DAPK1, DCLK1, DDAH1, DEGS1, DHRS9, DLC1, DNAJB1, DNAJC12, DYNC1LI1,
ECM1, EFEMP1, EFHD2, EIF1AX, ELOVL2, EMP2, EPN2, EPS8, F13A1, FA2H, FAM171A1, FAR2, FBN1, FBXW12, FCER1A, FCGR3B, FGL2, FKBP1B, FLRT3, FPR3, GALNT11, GCLM, GDF15, GLB1L2, GNAQ,
GPNMB, GPR137B, GPR37, GPX2, GRAMD1C, GREB1, GTF2H5, GZMA, HAUS2, HBB, HLA-DOB, HMGB2, HMGCS1, HMOX1, HNMT, HOXC6, HS3ST1, HSD17B11, HSPA1A, HSPA2, HSPA6, IER3IP1, IGFBP2, IGFBP5, IL1R1,
IPO13, ITGA5, ITGA6, KLRK1, KRAS, LCN2, LPAR1, LYVE1, LYZ, MAFB, MAN1A1, MAOA, MCL1, MCOLN1, ME1, MGLL, MLF1, MME, MOXD1, MSMB, MYBL1, NAV3, NBL1, NBPF10, NCKAP1L,
NELL1, NFATC3, NOTCH2, NOTCH2NLA, NQO1, NRIP1, NT5E, OPHN1, OPN3, PCCA, PCDH9, PDGFC, PDLIM2, PERP, PFDN4, PHLDA1, PHTF2, PID1, PIN1, PIR, PLA2G2A, PLA2G7, POMZP3, PPP3CA, PRAME,
PRKACB, PRKCA, PSD3, PTGS1, PTGS2, PTPRN2, QPCT, RAB40B, RAMP1, RCBTB2, RDH11, RNASE1, RNF167, RPAP3, RPS6KA2, RTN1, S100P, SATB2, SCD5, SERINC5, SERPINB6, SERPINE2, SGPL1, SIM2, SLC38A6,
SLC44A4, SLC7A11, SMS, SNED1, SNRPD1, SORBS3, SPA17, SPOCK1, SRPK2, STEAP1, STK39, SYT1, SYT17, TBC1D9, TCTN1, TEX30, TFCP2, TFF3, TFPI, TGFBI, TMEM123, TMEM158, TMEM254, TMEM258, TOB2,
TOX3, TRPM4, TSPAN1, TSPAN8, TUBB2A, TUBB2B, TXN, TXNRD1, UBB, UGDH, ULK2, VPS28, WLS, WNT5A, WWP1, ZFP36L1, ZFX, ZNF160, ZNF721

Down-regulated or lower (248):
GSDME, SLC1A3, PFKP, TPO, TNS1, JMJD6, CRABP1, CKB, IFIT3, TCF4, SSR4, LY6E, ACKR3, RSAD2, EPHA3, RBM34, PLVAP, SERPINA1, EIF2S3, MPO, LAMB3, STXBP2, MICAL2, METRN, SLC2A5,
ELANE, TUBA4A, CA4, KRT14, FABP7, TNNC1, MZB1, USP48, LGALS3BP, TNFSF10, GJA1, MAPK6, FNDC3B, CD74, FSTL3, L1CAM, KLK5, RNF10, PFKFB3, CDH1, HK2, GALNT14, MT1X, CTSZ, DSP,
CLU, MYOF, AGT, TNNT1, TMEM243, CX3CL1, ADIRF, CD14, SPINT2, EPS8L2, MAN2A1, TNS3, CRIP1, KRT7, P4HTM, NXN, PROM1, ABCG2, GPX7, ZBED2, FTO, SLC39A14, TNFRSF12A, MFAP5, CCND2,
CLDN5, SLC2A3, CCL4, ANOS1, SIK1, RHOF, ID3, SEMA3B, NINJ1, EIF1AY, COX6A1, LGALS3, IFI6, NES, SOWAHC, RHBDF2, CAVIN1, SPARCL1, TENT5A, TGFB1, CHI3L1, GBP1, TNFRSF25, MXRA7, BHLHE41,
ITGA3, CDKN1B, CHD7, MT1E, GABRP, ADD3, TNFRSF17, PSMD2, BST2, CRTAM, ACTN1, RBM47, PXDN, AIM2, HACD1, SCGB2A2, PEG3, ISG15, RTL8C, IFI44, KRT18, LTA4H, CORO1A, SRSF5, MT2A,
ALOX5AP, KRT23, TIMP3, GPX3, PEG10, AZU1, GNAS, SORT1, PPA1, SERPINB1, DNAJB6, MFGE8, TMPRSS3, EREG, AREG, PHKA2, PKM, IFI44L, SCPEP1, CXCL11, CAV1, ENTPD1, ZDHHC6, E2F2, PBX3,
ST6GAL1, MXI1, RFTN1, CTSG, ANXA3, RBPMS, ADAM10, POU2AF1, MS4A3, ASNS, PSMD10, NHERF1, LAMC2, ITFG1, KRT17, CDA, PIK3CD, GABRE, ASPN, CXCL10, PGGHG, FOSL2, RGS5, PODXL, CRYAB,
IFIT1, INHBA, TNIP1, GPX1, AKAP8, CD48, ITGB4, MYH10, VPS72, SLC38A1, NARS2, FOS, PGAM1, LEPROTL1, ATP5F1C, GBP2, SEC14L1, CA2, FKBP11, LTBP3, LUC7L3, LRRN3, CRABP2, ICAM1, CDK5RAP3,
CSDE1, CEACAM1, TNC, POSTN, CTNNAL1, CXADR, SNX7, PAICS, PBX1, TFRC, CLEC2D, SLPI, PRPF3, TOB1, AHCYL1, KRT5, SPOCK2, HOOK2, JCHAIN, IFI27, ISG20, CXCL9, GPC4, CLIC3, TRIB3,
B4GALT1, AQP1, TGM2, TSPAN3, PLK2, CD70, EIF3H, IFITM2, MCAM, SCD, SDC4, SORBS1, IFITM1, PRPSAP1, SOX11, KRT19, TSPAN13, GRN, GAB2, DNAJA3, UBR7, SPARC, BSG

Gene set: KU-C103658
